# SCN11A

Organism: Homo sapiens
Source: Harmonizome dataset LINCS L1000 CMAP CRISPR Knockout Consensus Signatures
Set type: gene perturbation
Association: gene-gene associations by differential expression of gene A following perturbation of gene B
Measurement: gene expression by L1000 assay

sodium voltage-gated channel alpha subunit 11 (NCBI Entrez Gene Database, 11280)

Increased expression (250):
DNAJA3 CA2 ALCAM NUDT9 XPO7 BST2 CLU FHL1 CPS1 SGK1 AQP3 CSRP2 IFI16 STOM TFPI TSPAN3 MXI1 IFIT1 LMO2 CAV1 CXCL14 ANXA1 AQP1 LAMP3 NPY1R
IFI27 MYBL1 HSPB8 ARHGAP29 EHHADH PTHLH LSM5 MBOAT7 ISG15 FABP4 LRIG1 GNAS PPP1R3C MSN ACKR3 TMEM100 CCND1 TPBG FCN3 EIF2S3 ABLIM1 BEX3 LGALS1 MNAT1 RAPGEF2
VCL PRKD3 HERC5 SEC14L1 RCN2 IFI6 RBMS1 NTRK2 SDC2 LY6E SSBP2 SLC16A1 SLC22A5 HECA NIBAN1 SLC22A4 PXDN NDNF IL13RA2 ZHX2 FAM13B ADO TRIM14 SLC6A8 FZD6
KANK1 EIF5A KCNJ16 TUBB6 NEMP1 ARNT2 TMT1A TFAP2C LAMC1 ACAT2 LIMCH1 IGSF3 SORL1 DCPH1 MCAM CYP4B1 PFKFB3 DKK1 PDE4B BDNF CHEK2 DRAM1 HSD17B2 TSPAN13 FKBP4
CHN1 EEF1A2 EIF5 EZR CDKN1B AK4 SPARC CCDC47 AHNAK LCP1 UBE2H SACS MYO1C LANCL1 PLK1 CASP2 SPINK2 TLE4 ADH1C TPD52 DIPK1A RAD54B LPIN2 OXCT1 SPRED2
ADGRG6 MGLL SCRG1 SP110 TAGLN2 GNG11 FRY SEMA6A CRP TBC1D9 GOLGA8A MN1 OXTR ALPL SH3BGRL IL6ST BAZ1A ZNF395 RAB29 OSBPL11 CDH2 FNBP1 PPBP TRIM22 SCUBE2
C9 FGFR3 TBL1XR1 FGFR2 BBX ACOT7 SOX11 ERLIN2 CANX GBP1 TCEA1 NUP93 SELL TMBIM6 MAGEA3 TOP1 CREBBP STC2 IGF2BP2 SLC4A4 CYP2B6 VEGFD SLC27A6 CD36 S100A10
LAPTM4B HNRNPA2B1 C4BPA STK17A TRIM58 HSP90AA1 RNF4 SYNM GATM FOXF1 RSAD2 ERAP1 U2AF1 PON2 HMGN3 IMPDH2 NES CNOT7 SPDL1 RET ENPEP MBD1 MSL1 RASSF2 UBE2I
PPA1 SUB1 NKX2-1 HNRNPA1 RHOBTB3 HCRT MAP3K7CL RPN2 HEY1 CBR3 PTPN13 FGF13 RAPGEF5 CRIP2 ANXA3 BFAR NOTCH2 SLC25A15 SLC38A1 LMO3 STAT3 EFEMP1 IFIT5 VPS28 PBK
MT1HL1 FNDC3B ELK3 FOXF2 HHEX SHMT1 HMOX2 CYP2C9 PTPRK MCL1 C7 GSTA1 FLRT3 GSTP1 PEX3 MTCL1 SLC4A7 RIDA XPO1 B4GALT5 TNC NR1H4 SARAF IFNGR1 DPYSL3

Decreased expression (248):
WDR7, SERPINF1, HERPUD1, LCN2, TPSAB1, LTF, SFRP4, CTSH, IPO13, CNPY3, DSP, KRT19, S100P, CCL20, PCP4, CDH1, MXRA5, ALDH1A1, HS2ST1, LSR, NID2, TESC, SERPINA1, NPEPL1, CEL,
NVL, COL6A3, CHAC1, PTPRN2, MMP12, SLPI, SCNN1A, KLK11, IGFBP5, RPS4Y1, TCN1, AEBP1, COCH, KYNU, CD14, TFF1, INAVA, PEG3, MUC5B, MLPH, TXLNA, EPCAM, RCAN2, RNF128, MMP7,
CLDN4, LRRC15, MMP1, LPAR6, CCN2, HLA-DQA1, STEAP1, APOC1, TIMP3, CHGA, ERBB3, INHBA, HEBP2, MZB1, HSPG2, NDRG1, MS4A6A, LCK, NBL1, LXN, CXCL8, BIK, CST7, COX7A1, ICA1,
ETFB, COLEC12, MRPS10, FOXA2, CTSK, COL9A2, NR4A2, INSM1, CXCL5, RIMS3, PYCARD, GMDS, RAB25, RNF144A, CST1, BPHL, HPGDS, S100A9, C3AR1, TADA2A, SULF1, PI3, CA12, SCG5, TXNL1,
POLR1D, KLK6, VIL1, COG7, GPX2, MGP, CEMIP, JUP, CXCL3, EYA2, RARRES1, MPC2, PDZK1IP1, DEGS1, CD177, KLK10, HPSE, AGAP1, CHI3L1, CD48, PERP, CD8A, SERPINB1, ACSL1, MEN1,
AAMDC, CALM3, AMPD3, TRIB2, NUPR1, KRT16, MPP1, MAD1L1, ELF3, CD2, ALOX5AP, NEFM, HSPB1, FRMD4B, AGR2, ACAA2, PECR, COMP, TSPO, ASPN, EPHX1, PMEPA1, SATB2, CD84, RAMP1,
NAPA, DCN, TSPAN15, KDELR3, ST18, POU2AF1, GCNT3, SSR4, QPCT, JAG1, CLEC5A, GALC, CD3D, MEIS2, DLK1, INHBB, CAMK2N1, JCHAIN, CLDN3, CAPG, RADX, IL10RA, TUBB2A, DCT, CCDC69,
AKAP9, CALB1, MAP1B, LCP2, LIF, SLC12A8, SEMA3B, NAMPT, CCL5, CXADR, TM4SF1, PLBD1, VEGFA, CYBB, SCN3A, CYP1B1, CLEC11A, STX8, MXRA8, DDIT3, ALDH3A2, PCSK2, CHGB, AOPEP, MAMLD1,
RNASE6, NOTCH3, PDZRN3, MYO1D, GZMB, MMP11, ADAMDEC1, TPCN1, ZNF91, RALB, KRT7, EGR1, TFF3, EGR3, DNM3, IFT20, MEA1, MAP2K6, BGN, ARMCX5, RTN1, BCL2A1, CXCL1, VPS4B, TLR7,
CHKB, CLEC7A, CYBA, NBAS, SNED1, JUNB, MYRF, CYB561, CD2AP, TOM1, NPY, MAP2K2, AKT3, ATP8A1, AFP, IRF6, CHIC2, SORBS2, MGST2, DPP4, RORA, RARRES2, CXCL9

Link: https://ncbi.nlm.nih.gov/gene/11280
